Gene list: Dysf Deficiency mouse GSE2629 sample 869
Species: Mus musculus
Database: Enrichr library Gene Perturbations from GEO
Study: GSE2629
Set type: genes differentially expressed after knockdown, knockout, mutation or overexpression of the named gene
Resource: http://www.ncbi.nlm.nih.gov/geo/

Up-regulated or higher (309):
Tmsb4x Sec11a Ppp2r5a Hmgn1 H2ac6 C1qa S100a6 Ndufab1 Gas6 Ctss Hbb-b2 Atox1 Selenof Stbd1 Rpl21 Rpl37 Thy1 Mest Myadm Ndufb8 Itm2c Pgm2 Myl12a Anxa2 Col6a1
Cdkn1c Lyz2 Sem1 Jund Manf Cyc1 Dynll1 Fmod Arhgdib Tnnc1 Tuba1b Ppic Snx3 Ywhaq Ltbp4 Col4a1 Rarres2 Csrp3 Rps23 Tmed3 Btg2 Fndc1 Cox6a1 Psmb8 Tubb5
Ca3 Col6a2 Ak1 H2az1 Polr2m Ccl21a Rpl10 Fscn1 Cox17 Hnrnph1 Hspa8 Scx Col5a2 Actb Bgn Fhl1 Acta2 Aimp2 C1qb Wbp1 Uqcr11 Anxa5 Eln Tspo Anxa1
Dap H2-K1 C1qtnf3 Nr4a1 Myom2 Fbn1 Rps11 Srsf2 Snrpe Peg3 Ostc Rpl27a-ps4 Tceal9 Vkorc1 Hsp90b1 Uqcrc1 Ptma Morf4l2 Tuba3b Calm1 Sypl2 S100a11 Angptl2 Bpgm Islr
Lgals1 Ifi27 Acaa2 Serpinh1 Ndufb10 Ndufb9 Hypk Ifitm3 Col1a1 Cavin2 H2-K2 Ndufs6 Snrpd2 Tnnc2 Fth1 Atp5mj Tmod3 Vti1b Actc1 H3c14 Lum Rpl3 Rnaset2a Col15a1 Mrpl12
H2-D1 Sprr1b Fabp3 Col6a3 Aamdc Ckmt2 Rpl8 Prdx5 Tmsb10 Dpt Mrpl52 Ccl9 Arhgdia Maged1 Cd81 Gsn Ran Ctnnb1 Ldha Cd99 Pcolce Ly6a Sparc Gnai2 Sptssa
Fn1 Hspa5 Sypl1 H2-Q7 Kdelr3 Marcks Mup1 Ndufc1 Kera Tmem147 Defa20 Hbb-b1 Ppib Rpl28 Hspe1 Slc37a4 Rps2 Cct7 Laptm4a Tpm4 Ly6e Ccnd3 Eef1a1 Ugdh Rflnb
Pabpc1 Igfbp6 Tpt1 Rpl7a Alas1 Tuba1a Adss1 Sec61b Atp5c1-ps S100a10 Ap1s1 Limk1 Cfd Sgk1 Rack1 U2af2 Ptms Mrps34 Fstl1 Dusp1 Hk1 Rps26 Rcn1 Rplp1 Smyd1
Anxa3 Mybph Col5a1 Prkar1a Pgam2 Rps3a1 Rac1 Tubb6 Gnb2 Ddah2 Emp1 Arpc2 B2m Csnk1g2 Rps10 Col1a2 Myl2 Cd74 Gas1 Hba-ps3 Eno3 Tubb3 Col3a1 Qdpr Slc25a4
Atp5pf Msn Cox7a2 Cilp2 Erh Cnn3 Arf4 Cct4 Rps5 H2-Aa Rpl41 Tmem119 Krtcap2 Cavin1 Kctd12 Azin1 Fkbp9 Hmgn2-ps1 Ank1 Gm11353 C1qc Calu H2-Eb1 Slc25a25 Calm2
Dbi Rpl6 Tuba1c Crip1 Hba-a1 Mrfap1 Sec61g H19 Tnni1 Rpl13 Itm2b Timm13 Htra1 Ppia Crtap Dcn Cd164 Gnas Ogn Serp1 App Tagln2 Mpc2 Plac9 Col4a2
Pdia3 Tent5c Sfrp4 Itgb1 Cfl1 Pip4k2c Mfap5 Rpsa-ps10 Actg1 Sh3bgrl Alas2 Suclg1 Tradd Eef1a2 Sparcl1 Itm2a Cmbl Rps16-ps2 Gm11847 Nrep Cavin3 Atp5f1e Ndn Rps19 Postn
Mb Rps3 Casq1 Smoc2 Gng5 Lmna Mrpl18 Serpinf1 Prss23

Down-regulated or lower (291):
2310061I04Rik, 2900097C17RIK, Acadl, Acadm, Aco2, Acss1, Acta1, Actn3, Acyp1, Adh1, Adsl, Agl, AI314180, Aldh1a1, Aldoa, Amot, Ank3, Anxa11, Apod, Arl6ip5, Art1, Art3, Atf4, Atl2, Atp1a2,
Atp2a1, Atp5f1c, Atp6v1e1, Atp6v1h, BC094435, Bnip3, Bsg, Bzw2, Cdo1, Cebpd, Chchd10, Chchd3, Chpt1, Cish, Cited2, Clip1, Clk1, Cnbp, Cog6, Cops5, Cops9, Cox5b, Cox6a2, Cox6c, Cox7a1,
Cox7b, Cox7c, Csnk1a1, Cst3, Ctsl, Cul1, Cul3, Cyb5a, Cyp2c39, Cyp2e1, Ddit4, Dnaaf10, Dpep1, Dpm1, Dyrk1a, Echs1, Eci1, Eci2, Eif1, Eif3j1, Eif3m, Eif4ebp1, Eif4g3, Epb41l4aos, Etfa,
Etfdh, Fdft1, Fem1a, Fkbp5, Fmo1, Ftl1-ps2, Fxyd1, Fzd4, Gabarapl1, Gapdh, Gas5, Gatd3a, Ghitm, Glrx3, Glul, Gm10221, Gm10845, GM19491, GM19558, Gm6570, Gpx3, Grcc10, Gstp1, Gucd1, Gyg1,
H1f2, H2af-ps2, Hibadh, Hint1, Hsd17b10, Hspa9, Idh3g, Igfbp3, Ighv7-2, Immp1l, Inmt, Ivns1abp, Klf9, Ldb3, Dld, LOC674800, Lpin1, Lpl, Lrba, Lrrc58, Ly6c1, Maf1, Map1lc3a, Map1lc3b, Map2k3,
Marchf6, Marchf7, Mbnl1, Mdh2, Mef2d, Mgp, Mgst1, Mgst3, Mir686, Mlf1, Mlycd, Morf4l1, Pfn2, Mrpl30, Msrb1, Mt1, Mt2, Mtch2, Myf6, Myh1, Myl1, Mylpf, Myom1, Myoz1, Naca,
Nampt, Ndrg2, Ndufa13, Ndufa2, Ndufa3, Ndufa6, Ndufa7, Ndufa9, Ndufb11, Ndufs1, Ndufs2, Ndufv1, Nek7, Nipsnap2, Nnt, Nop10, Npc1, Npm1, Nrap, Nucleolin, Oat, Ociad1, Ogdh, Paip2b, Pam16,
Park7, Pcbp2, Pde4dip, Pdha1, Pdhb, Pdk4, Pdlim3, Pfkm, Phka1, Phlda3, Pkia, Pkm, Pla2g12a, Plin4, Plk3, Pnpla2, Ppp1r3c, Prdx1, Prdx3, Psma1, Psma2, Psma3, Psma4, Psma5, Psma6,
Psma7, Psmb1, Psmb3, Psmb4, Psmb5, Psmb7, Psmc1, Psmc2, Psmc3, Psmc6, Psmd1, Psmd11, Psmd4, Psmd6, Psmd7, Psmd8, Psme4, Ptp4a1, Ptp4a2, Ptp4a3, Pvalb, Pygm, Rab10, Rab12, Rab7,
Rabac1, Ranbp9, Rbm3, Rcan1, Retreg1, Rmnd5a, Rnf10, Rnf167, Rps18-ps6, Rps24, Rps27rt, Rps6, Rtn4, Ryr1, Sar1b, Schip1, Sdha, Serinc3, Sesn1, Sgca, Sgcg, Skp1, Slc12a2, Slc38a4, Slmap,
Smad4, Smpdl3a, Snhg1, Snhg6, Snrpd3, Snta1, Sod1, Sqstm1, Sucla2, Sugt1, Sun2, Svil, Syngr2, Tango2, Tax1bp1, Tbc1d15, Timp3, Tmem70, Tnnt3, Tomm7, Trp53inp2, Twf2, Txn1, Ubc, Ube2b,
Ube2g1, Ubr3, Ubxn4, Uqcr10, Uqcrb, Uqcrc2, Uqcrh, Uqcrq, Vdac3, Vmp1, Xirp1, Ybx3, Ypel3, Zbtb16, Zfand5, Zwint
